# CPC007 HT29 24H-ncgc00165289-01-10.0

Organism: Homo sapiens
Source: Enrichr library LINCS L1000 Chem Pert
Set type: genes differentially expressed after treatment with a drug or compound
Resource: https://clue.io/

Up-regulated or higher (158):
ABCA5, ABCA6, ABCF2, ACAA2, ACLY, ACOT9, ACSBG1, ADAM17, ADAP1, AHSA1, AHSG, AIMP2, AKR1B1, ALG12, ANKRA2, ANXA11, AP1M2, APBA1, API5, APOE, APOO, AQP5, ARHGAP15, ARHGAP28, ARHGEF15,
ARIH1, ARL2BP, ARPC2, ASAP2, ASAP3, ASXL2, ATAD2, ATG9A, ATP2B3, ATP4A, ATRAID, ATRX, ATXN2L, B3GALT2, BAHCC1, BCKDHB, BCLAF1, BLTP1, BMP10, C1orf35, C6orf47, CAND2, CAPN9, CAPZA2, CASP1,
CASP6, CCDC106, CCHCR1, CCL18, CDHR1, CDX4, CENPS, CEP131, CGGBP1, CHMP1B, CLDN15, CLDN7, CLN8, CNPY2, COL1A1, COPZ1, COX5A, COX7C, CPA2, CPN2, CPNE6, CREB1, CREB3L1, CTBP2, CTRB2,
CUEDC1, CYP2R1, CYP51A1, DMWD, DNAI2, DNAJC22, DSG2, DTX2, E2F2, EDEM3, EFR3A, EIF2B3, EPHA3, EPOR, ERAP1, ERG, ERLIN1, ETHE1, ETS2, FBLN1, FBXO11, FGF5, FKBP1A, FOSL1, GCAT,
GNB1L, GRN, GULP1, HCN2, HEBP1, HLA-B, HLF, HLTF, HOMER2, HTR3A, IFT81, IKBKB, IKBKE, ILK, IMPG1, INTS3, JPT2, KCNF1, KDM5A, LAMP5, LINC00574, LPAL2, MIR9-1HG, NRG1, NSUN5P1,
NUDT21, OGFOD1, PDGFA, PDHX, PIGB, PLGRKT, PLXDC1, PMM2, POP4, PPARD, PRKAR1B, PSMD9, RBM48, RBMX, RFC5, RPL31, SH3BP5, SLC14A2, SLC37A4, SPATA6, SPATA7, TCERG1, UBE2J1, VAV3, XK,
XYLB, ZNHIT1, ZPBP, ZRSR2, ZSCAN12, ZSCAN16, ZYX, ZZEF1

Down-regulated or lower (173):
ABCC6, ACO2, ACOX1, ACTB, ADCY1, ALDH18A1, ALDH9A1, ALDOA, ALX1, ANAPC5, ANO10, ANPEP, APOOL, APPBP2, ARID5B, ARMH3, ASAH1, ATP5MJ, ATP5PF, ATP6V0E1, ATXN1, AUP1, AURKA, BCAR3, BCL6,
BHMT2, BLK, BRD3OS, BSPRY, BZW1, C11orf58, C14orf93, CA4, CACNA1I, CALCRL, CAPRIN1, CASKIN2, CASP3, CCL18, CD320, CDC16, CDH9, CDK16, CDK5R1, CDKN1A, CES3, CHD3, CHPT1, CHRNA5, CLDN11,
CLEC1B, CLEC5A, CLIP1, CLPP, CLTC, CNOT3, COPB2, CRY2, CSGALNACT2, CTRL, CYP4A11, DDB2, DDX3X, DEFB1, DGCR8, DOP1A, DPF2, DPY19L2P2, DSP, DUSP3, DUT, DYRK2, EGFR, EHD2, EID1,
ELK4, EPS8, FAM120A, FLJ42627, FOXA2, GAP43, GLRA3, GNAT1, GPLD1, GPR137, GPX1, GTF2E2, GUF1, HARS1, HDAC6, HHLA1, HLA-DMB, HNRNPH2, HSPH1, IFI44L, IGFBP1, INF2, ING1, IQGAP1, IRF5,
ITGB3, JMJD7, KAT6A, KCND3, KCNMA1, KHDRBS1, KHDRBS2, KIAA0485, KIF14, KIR2DS5, KLHL35, LAGE3, LOC100506162, LRPAP1, LRRC41, LSR, MACF1, MAGI1, MAPK13, MAPKAPK2, MELK, MLF1, MTCL1, MYL9, NALF2,
NCK2, NENF, NOS3, NPBWR2, NPR2, NR2F6, NRIP3, NT5C, NUS1P3, PDE4DIP, PGAP6, PHC1, PIP4K2B, PLCB3, PMP22, PMPCA, PNLIPRP2, PPFIBP2, PPIA, PPID, PTK2B, RAB11FIP2, RBM15B, RBM6, RECK,
REEP5, RHOV, RPAP1, RTN3, SATB2, SMNDC1, ST3GAL6, STK17A, SYPL1, TDRD3, TM9SF3, TMCO1, TMEM80, TOPBP1, TP53BP1, VPS26C, WASF3, WNT6, YRDC, ZNF10, ZNF586, ZWILCH, ZWINT
